Organism: Homo sapiens
Source: Harmonizome dataset LINCS L1000 CMAP Signatures of Differentially Expressed Genes for Small Molecules
Set type: small molecule perturbation
Association: gene-small molecule associations by differential expression of gene following small molecule perturbation
Measurement: gene expression by L1000 assay

Increased expression (50):
TBC1D31, CHIC2, TGM2, MAP2K5, NR3C1, GATA6, ANXA1, MEST, LPCAT1, GPX3, ISOC1, IGLV2-23, CYB5A, FGL2, TMEM176B, RARRES2, 1060P11.3, EXT1, IGHA1, TXNIP, RNF128, ME2, DHRS2, HYOU1, PLK2,
CEBPD, CA9, RGS2, APBB2, VEGFA, PGC, EFEMP1, ZNF589, ADH1B, SLC27A3, CES2, ENC1, HOPX, MAOA, SPINK1, TMEM176A, FN1, F3, TRBC1, XIST, SPAG4, MINDY1, F2RL1, AKR1C1, GLS

Decreased expression (32):
- CHST15 (carbohydrate sulfotransferase 15)
- BACE2 (beta-secretase 2)
- MARCKSL1 (MARCKS like 1)
- ZMYM2 (zinc finger MYM-type containing 2)
- MUC5B (mucin 5B, oligomeric mucus/gel-forming)
- CCN3 (cellular communication network factor 3)
- GPM6B (glycoprotein M6B)
- SLC26A3 (solute carrier family 26 member 3)
- NPEPL1 (aminopeptidase like 1)
- FGFR2 (fibroblast growth factor receptor 2)
- NEFL (neurofilament light chain)
- HLTF (helicase like transcription factor)
- CA12 (carbonic anhydrase 12)
- PTP4A2 (protein tyrosine phosphatase 4A2)
- YME1L1 (YME1 like 1 ATPase)
- LUC7L3 (LUC7 like 3 pre-mRNA splicing factor)
- MAGEA3 (MAGE family member A3)
- MYO6 (myosin VI)
- TACC1 (transforming acidic coiled-coil containing protein 1)
- KCNMA1 (potassium calcium-activated channel subfamily M alpha 1)
- PON2 (paraoxonase 2)
- SRRM2 (serine/arginine repetitive matrix 2)
- SYNCRIP (synaptotagmin binding cytoplasmic RNA interacting protein)
- PDZRN3 (PDZ domain containing ring finger 3)
- NID1 (nidogen 1)
- DNAJC12 (DnaJ heat shock protein family (Hsp40) member C12)
- EIF5A (eukaryotic translation initiation factor 5A)
- EGR3 (early growth response 3)
- DCLK1 (doublecortin like kinase 1)
- CEACAM5 (CEA cell adhesion molecule 5)
- TCTN1 (tectonic family member 1)
- NKTR (natural killer cell triggering receptor)

Set: BRD-K54256913_MK-1775_A375_24_h_0.04_um
